# CRCGN008_HEPG2_24H:P05

Organism: Homo sapiens
Source: Harmonizome dataset Carcinogenome Chemical Perturbation Carcinogenicity Signatures
Set type: small molecule perturbation
Association: gene-small molecule perturbation associations by differential expression of gene following small molecule perturbation
Measurement: gene expression by L1000 assay

tricresyl phosphate 2.5 um perturbation at 24 h in HEPG2 (Carcinogenome)

Increased expression (172):
PPARG, CHN1, MINDY1, CPSF4, GSTZ1, PACSIN3, INPP4B, E2F2, ABCC5, MOK, LCN2, UBQLN2, CEBPZ, EPN2, NT5DC2, PLCB3, PRR15L, MAP7, RRAGA, KIF20A, HMG20B, CDC34, NNT, EGF, ARFIP2,
USP6, POLR1A, PCBD1, SQOR, AMDHD2, PLSCR1, SRC, SACM1L, SFTPB, FOXO3, DROSHA, CCDC86, MSRA, TRAPPC3, PLS1, BNIP3, SLC25A4, SCARB1, JADE2, USP6NL, BLCAP, MCOLN1, WASF3, RNF123, SLC5A6,
MAPK9, RPS6KA1, CDK6, PSMD3, PYCR1, HSPB3, EVL, TIAM1, KDM7A, MKNK1, KLHDC2, NFIL3, PNKP, LRRC59, MRPS2, NLRP2B, MYC, PNPLA6, CASC3, MAP3K4, ZNF692, DYRK3, COBL, MMAB, MYOD1,
NOSIP, RPAP1, COX6A2, ZDHHC11B, NOP10, ZDHHC6, DPM2, FNDC3B, DHPS, FIS1, CASP10, ATP6V0E1, CYTH3, DTX2, PGM1, SH3GLB2, KLHL41, PLEKHJ1, PDCD6, PRKCD, TMPRSS11E, NIPSNAP1, PCDHB11, DUSP14, VPS28,
COX16, UBAP2, NSDHL, NISCH, HEATR6, CORO1A, NUCB2, CLDN4, CREB1, MLEC, TNFSF10, TLCD3A, ZFYVE26, ZNF589, HELZ, RALGDS, NBPF3, COG2, LOC102724428, KDELR2, FCHO1, SMARCD2, LOC122526780, GTF2A2, TRIM25,
ITGB2, PSG2, UPF1, PTCD1, RAB15, BIRC2, RAD51C, TMPRSS11D, SNCA, SSNA1, CHURC1-FNTB, SPG11, ATP13A1, EML3, RPS6KB1, ATP2A1, TAFAZZIN, BUB1B, EHMT1, CGB8, TSPAN6, DVL1, VCP, MARK3, MARCO,
SLC12A9, GSTA4, GADD45GIP1, SETD5, CPAP, HOXA11, GSAP, RNF19A, VPS45, UBE3C, TMEM187, FOXA2, B4GALT3, XIAP, CHERP, FAM193B, P4HB, PHKB, MTMR1, CAPNS1, DAAM1, APOBEC2

Decreased expression (156):
LDHD, SLC35F2, HSD17B11, IARS2, SMNDC1, ZW10, CDC20, CCNH, ZNF586, MAPK13, USP22, ACAA1, PSMG1, NGRN, ZMIZ1, ENOPH1, PKIG, HAT1, SCAND1, FAIM, DNAJC15, RALA, NUP93, HSPA1A, CRYZ,
PRCP, LSM6, THAP11, EAPP, KIFBP, PPP2R3C, TBPL1, HYOU1, PSME1, XPNPEP1, EBNA1BP2, DACT1, CDKN1B, RAB21, DYNLT3, ETS1, DDIT4, OXA1L, GLOD4, SMIM40, PLK1, ATP6V1H, MTFR1, CNDP2, NAP1L3,
TOPBP1, RGS2, ATIC, ARCN1, CLEC2D, PRR13, TM9SF2, ADI1, PTBP2, MAP2K5, ZFAND1, MRPL15, IFT52, SFRP4, PCNP, ANXA7, TCEAL4, AGL, CMPK1, CCN5, GFUS, CAB39, VTN, ITGB1BP1, UBE2V2,
WDR43, LOC112694756, TOMM34, NUDC, FGG, CTSD, AATF, G3BP1, ELAC2, GPX7, USB1, DSG2, SOAT2, CYRIA, CXCL12, NKAPD1, DOK5, VAT1, EIF5AL1, BGN, HIF1A, THY1, DNAJB4, LBP, GOLT1B,
CIAPIN1, CTDSP1, THBS2, NAE1, TLR4, FGB, BCAS2, PAFAH1B2, PTDSS1, SCG2, KCNE4, PEX2, EI24, SERPINA1, IFRD2, CTSO, UPP1, MYBL2, CLU, CPQ, TCN2, TMT1A, MMRN2, SDHD, SYNE2,
DLAT, ACTR8, ZNF226, TRAIP, FGA, RECK, CEP15, AGO1, S1PR1, PPP1R16B, AGMAT, BAHCC1, CEBPD, APOH, SLC35A3, ZNF544, CHMP4B, LPGAT1, NPY1R, RCOR3, RBM34, LOC128125814, SSR3, LSM5, COL8A2,
THSD7A, IGF2BP2, TXNDC9, MALT1, MRPL39, SHOC2
